Organism: Homo sapiens
Source: Harmonizome dataset NIBR DRUG-seq U2OS MoA Box Gene Expression Profiles
Set type: drug perturbation
Association: gene-drug perturbation associations by differential expression of gene following drug perturbation
Measurement: gene expression by RNA-seq

Increased expression (6):
- RHOG (ras homolog family member G)
- PRDX1 (peroxiredoxin 1)
- PPDPF (pancreatic progenitor cell differentiation and proliferation factor)
- CDC20 (cell division cycle 20)
- RPS15 (ribosomal protein S15)
- RPS28 (ribosomal protein S28)

Decreased expression (6):
- TPM4 (tropomyosin 4)
- VHL (von Hippel-Lindau tumor suppressor)
- UBE2Q2 (ubiquitin conjugating enzyme E2 Q2)
- FOXD1 (forkhead box D1)
- GKN1 (gastrokine 1)
- FAM156B (family with sequence similarity 156 member B)

Set: BE-27-XF09_1uM
Dose=1uM, (4S,8aR,12S,12aR)-12-hydroxy-4-methyl-4,5,6,7,8,8a,12,12a-octahydro-1H-3-benzoxecine-2,9-dione, bacterial DNA Primase Inhibitors;tat Inhibitors targeting PRIM1 (Novartis, 637324)
Link: https://pubchem.ncbi.nlm.nih.gov/compound/637324
